# SLC8B1

Organism: Homo sapiens
Source: CM4AI KOLF21J CRISPRi Gene Perturbation Atlas, Harmonizome

Up-regulated genes (279):
UBA7, KLHL33, DHRS12, SHBG, CDH10, ZMYND10, FMO2, GRAP2, NFILZ, MGMT, KLK6, CARNS1, SIAH3, FOXS1, DUOX2, CHTF8, PCSK9, SPATA22, ITGA10, KLK11, CLN3, ADGRE5, ZNF436, PITHD1, RAD51AP2,
ZNF329, FAM3D, ADAMTS6, PABIR2, PNMA6F, SNAI2, ZKSCAN7, DEFB107B, CCDC13, SYNJ2, RUNX1, PGM5, RHCE, THPO, MIA, RBM44, HBG2, HSPA1L, EFCAB9, LST1, IFT54, ITGAD, SLC17A6, SMOC1, CD53,
CAPN9, PABPC1L2A, SPINT3, ZNF441, SLFN12L, GPRC5D, TMEM40, ELOA2, CYP2A6, SPACA5, TNFRSF11A, SMIM10, OR2I1, KY, TNFRSF13B, HEY1, OLFML2B, SLC35E3, PLD4, GFI1, DLL1, DCAF4L1, DRC12, SMOC2, TERB1,
HPCAL4, TBC1D10C, RBM25, SEPTIN6, HSPB2, CFHR2, ECEL1, MMP12, FAM90A1, DLG3, MMP17, ZNF429, TMIE, SLC25A31, NME9, MNX1, OR2A12, TEC, ABCD1, DHODH, OR2AT4, SAP30, MRPL36, REELD1, PROKR1,
NPY2R, ABCA10, ARSF, TFEB, MAGEA6, CCR8, OR10A6, DPM1, PRMT2, SLC38A8, ARHGEF3, ETV3L, CABS1, SRL, KLHL34, KCNJ1, ZNF575, TDRD9, POU1F1, TGM6, WDR35, DAW1, PLIN2, OR52A5, SHPRH,
FADS6, RPAP1, LMNB2, CFAP107, MYL5, RRH, CX3CL1, CCR4, ZDHHC1, CEMP1, FUBP3, TLX2, ADAM18, CMAS, ABCB1, SPATA17, ARRDC2, PBOV1, RSPH6A, LDLRAD1, CDKN2A, C11orf87, CDKN1C, MYH6, MSRA,
FAM167B, TTLL8, GABRD, FYB2, PCDHGA4, CDK11A, LMX1A, AKT1, SPACDR, BPIFC, WDR72, SLITRK2, ACOT1, AHSG, IGF2BP2, PTPN18, CLDN9, CHRM3, ATP5PF, KATNAL1, IFNK, TGM5, MMP20, CDC20B, PAAF1,
PNLIPRP1, VWDE, LOC102723564, PCDHB4, GJA3, GABRG1, MAGED4B, SEMA3G, FSHR, GRXCR2, DCHS1, PCDHB12, ARHGEF15, PECAM1, GPR22, ANXA1, PHOSPHO1, GPRC6A, LIPH, PABPC1L2B, SLC14A1, OAZ3, CA6, ACSM1, CLCN5,
TNFRSF6B, CEP112, ZNF648, ZNF853, MARCHF10, SLC26A3, USH1G, CXorf65, MIP, LEF1, CACNA2D4, TMEM88, KCNK15, DLX3, SV2B, IGSF22, TMEM184A, ATP6V1E2, PARN, RGS20, PODN, ABCA6, SLC46A2, GJB1, KRT222,
PCDHA11, USP43, GAB1, NWD1, BTNL9, LY6G5C, HRH1, DTWD2, ACSS1, B3GNT8, SLC25A6, CTXND1, SAMD15, LRRC63, PRSS3, NLK, LY6S, TAS2R31, BCL2A1, KRT83, BEND2, ALDH18A1, TMEM89, BMP8B, GALNT9,
CHRDL2, RPS6KA6, STARD6, KLHDC1, PLBD2, CEP250, NSD1, TTBK1, GYS2, LMNTD1, ZGLP1, HTR3E, SLC4A1, SLC25A34, ADGRF1, OR2A5, HHIPL2, TUBGCP4, PRG2, MYBPHL, XPNPEP2, PITX2, ACSL5, TNFAIP3, VSTM2A,
PON3, TTC21B, NTRK1, BPI
